CRCGN015_MCF10A_48H:K13
Homo sapiens, Harmonizome dataset Carcinogenome Chemical Perturbation Carcinogenicity Signatures

aspirin 99.3 um perturbation at 48 h in MCF10A (Carcinogenome)

Set type: small molecule perturbation
Association: gene-small molecule perturbation associations by differential expression of gene following small molecule perturbation
Measurement: gene expression by L1000 assay

Increased expression (9):
- CCDC92 (coiled-coil domain containing 92)
- CHEK2 (checkpoint kinase 2)
- PRKCH (protein kinase C eta)
- PRKX (protein kinase cAMP-dependent X-linked catalytic subunit)
- CORO1A (coronin 1A)
- CRYAB (crystallin alpha B)
- CHEK1 (checkpoint kinase 1)
- DHDDS (dehydrodolichyl diphosphate synthase subunit)
- IKBKE (inhibitor of nuclear factor kappa B kinase subunit epsilon)

Decreased expression (4):
RAB17 LOC124907782 OTUB2 SMC1A
